# BRD-K13390322_AT-7519_HA1E_24_h_1.11_um

Organism: Homo sapiens
Source: Harmonizome dataset LINCS L1000 CMAP Signatures of Differentially Expressed Genes for Small Molecules
Set type: small molecule perturbation
Association: gene-small molecule associations by differential expression of gene following small molecule perturbation
Measurement: gene expression by L1000 assay

Increased expression (161):
1060P11.3, A2M, ABCF3, ADAMDEC1, ADH1B, ADORA2B, AIF1, AKAP8, ANKRD11, APLP1, AQP8, ATP1B2, BMP2, C1QA, C1QB, CA11, CA2, CA4, CAMK2B, CCDC68, CCL19, CCL20, CCL5, CCL8, CCND2,
CD14, CD163, CD177, CDC25A, CDK5R1, CEACAM7, CELF2, CHERP, CHI3L1, COL3A1, CPE, CPM, CRABP1, CST3, CSTA, CTSG, CTSK, CTSS, CXADR, CXCL10, CXCL11, CXCL13, CXCL14, CXCL8, CXCL9,
CXCR4, DDX3Y, DEFA4, DLK1, DPT, DUSP6, EEF1A2, EFNB2, EGFL6, EGR1, ELANE, EMP1, ENPP2, ETHE1, ETS1, FASTKD5, FBN2, FEZ1, FJX1, GAD1, GLUL, GPC4, GPNMB, GSN, GSTT1,
H1-2, H2BC12, HDAC9, HLF, HOXD1, HSPA6, IDO1, IFI27, IFIT1, IFITM1, IGHMBP2, IL7R, INAVA, IRF6, ITM2A, JAG1, KCNJ2, KCTD12, KRT6A, KRT6B, LAMP3, LAPTM5, LOC100507397, LYZ, MAFF,
MECOM, MEF2C, MMP1, MMP9, MS4A12, MT1E, MUC1, MXRA5, NAP1L2, NDRG1, NELL2, NXF3, PEG3, PLA2G4A, PLTP, PMP22, PRKAR2B, PRNP, PRRC2C, PTGER4, PTN, PTPRN2, RCAN2, REG1A, RGCC,
RGS1, RNF24, RNMT, S100A8, SCG2, SCG5, SCGB2A1, SELENOP, SERPINB2, SERPINF1, SERPING1, SEZ6L2, SFN, SLC1A3, SLC6A8, SPARCL1, SPON1, SPRED2, SPRY2, SPRY4, SST, STYK1, TCF7L2, TENT5A, TICAM1,
TIPARP, TMEM158, TOX, TPSAB1, TPSB2, TRIM2, TYROBP, USP36, VWA5A, ZBTB10, ZNF91

Decreased expression (110):
ABCC5 ABL1 ACSL3 ADAM10 AKR1B1 ALCAM ALOX5 AOPEP APOBEC3B ASCC3 ASF1A AURKA AURKB BRCA1 BTG1 C6orf62 CAST CCNA2 CD24 CDC25B CDKN1C CDKN3 CENPA CKS2 CLCN3
CLIC3 CNN1 COA3 COL1A1 COL5A1 COMMD3 COMMD4 COQ2 CRISPLD2 CYP1B1 DBI DKK1 DLGAP5 EIF4B EIF5 EIF5A FADS1 FKBP11 FZD7 GALE GPSM2 GPX2 GRB10 HDDC2 HOXA5
HOXC6 HPF1 ICAM2 IGFBP5 INSIG1 ITGBL1 LSM6 LXN MAB21L2 MARCKS MARCKSL1 MBNL1 MEGF9 MET MRPL12 MSRB1 NEK7 ORMDL2 OSBPL8 PAWR PCM1 PDLIM5 PKP4 POLD4 POP4
PSMG1 PTGES RARRES1 RASA1 RBPMS REXO2 RRM2 S100P SCAND1 SFRP1 SH3BP4 SKIC8 SLC16A6 SLC25A4 SMC4 SORD SOX4 SPTSSA STMN1 TBL1X TGM2 THAP11 TIA1 TIMM9 TMSB15A
TNS1 TPM1 TRAK2 TSPYL5 UCHL1 UXT VCAN WASHC3 XBP1 XRCC5
